Gene set: SLFN14
Species: Homo sapiens
Database: Harmonizome dataset LINCS L1000 CMAP CRISPR Knockout Consensus Signatures
Description: schlafen family member 14 (NCBI Entrez Gene Database, 342618)
Link: https://ncbi.nlm.nih.gov/gene/342618
Set type: gene perturbation
Association: gene-gene associations by differential expression of gene A following perturbation of gene B
Measurement: gene expression by L1000 assay

Increased expression (250):
GNAS, XIC, IFI27, KLF6, TACSTD2, SPRR3, FABP4, ATF3, KRT17, LAMP3, HSPA1A, MX1, AREG, CCNA2, KRT14, HSP90AA1, MCL1, S100A7, LAMB3, MGLL, IRS2, PLK2, SPRR1B, CD40, RGCC,
JMJD6, HSPH1, KRT7, SERPINB2, DNAJA1, SLPI, TNIP1, DDX21, PEG10, PKD1P1, IER5, DNMT3A, CXCL8, GOLGA8A, RBMS1, IL1RN, HSPA6, FN1, IGSF3, MAP7D1, HSP90AB1, ANXA3, ZNF281, TFRC, ASAP1,
CDV3, WIPI1, CRK, FSTL1, HSPA8, CDKN1A, LRRFIP1, KRT5, BST2, IVNS1ABP, SIK1, MYO1B, KLHL24, SEC14L1, MCM2, EGFL6, NPIPA1, RHCG, SPRR1A, LAMB1, EMP1, TFAP2C, LAMC2, MYH10, FKBP11,
PALLD, AMDHD2, IFI44L, THBD, KRT16, S100A2, JAK1, SPRR2B, DNAJC12, DUSP10, COL15A1, NFKBIA, PRNP, FOSB, DEFB1, PER1, MCOLN1, USP36, NEAT1, MMD, GOLGB1, YBX3, DYNLL1, RFTN1, CA2,
PDZD2, HSP90B1, VCL, KRT13, PFKP, KRT6A, ADAM8, TCF4, RUNX3, CD55, PNN, KLF4, TM4SF1, MVP, EIF2S3, TARBP1, LYPD3, BEX4, SERPINB5, POLG2, TFPI2, CCN2, A2M, HSPD1, MITF,
PPP1R15A, PXDN, SCEL, GPC3, MAFF, LAMA3, GPRC5A, KRT6B, ISG15, CCR7, ALDH1A3, PLAAT3, MAST4, FOSL1, FOSL2, NR4A1, KRT8, PTGER4, RBM5, TUBB2A, WBP4, GALNT14, HEATR1, CXCL1, ETS1,
TCIM, RBM47, TSC22D2, MTUS1, EGR1, TGM2, ADAM10, LIMCH1, TIMP3, LY6D, PABPC4, MSL1, DUSP5, GAB2, ELL2, EIF5B, RUBCN, BCAR3, XPC, IFI44, MBD1, RASA4, FBLN2, CLTB, INHBB,
ZFHX4, FNBP4, KIF2C, CAMK2N1, PI3, KDM6A, CDH5, IRF7, SP110, SERINC1, CYB5R2, NVL, AQP3, PMAIP1, PLK3, ASPN, PFKFB3, MALT1, TNFRSF10B, OSBPL2, RRAGD, L1CAM, EPHA2, FSTL3, NBPF10,
HBEGF, FADS3, DDX3X, FABP5, HSPB8, KPNB1, IFIT1, SLIT2, DST, CD93, ECM1, IL6ST, TGFBR2, WDR26, SOX4, FLII, VDAC2, ITGA6, SYNPO, ANKLE2, SASH1, MXRA5, MIR22HG, MFAP4, EHD3,
SON, PPL, RSRC2, BTG3, NOLC1, CHD4, EZR, LCP1, SLC43A3, RBM25, MPDZ, THBS4, EIF6, FLNA, RET, PABPC3, DLST, CLDN7, RASSF2, LAMA2, CX3CL1, ISG20, NAV2, RRP12, CHST11

Decreased expression (249):
USP7, TIMM22, CASP10, EIF1AY, RPS4Y1, CHI3L1, CLU, KDM5D, DCXR, OLFM4, TPSAB1, SCRG1, TMEM158, PCP4, NTS, CYP1B1, LGR5, PTPRN2, PID1, CCL20, GPM6A, AKR1C3, PSPH, TECR, NAT1,
ERLIN2, MCUB, RLIG1, SGMS1, DCK, EMP3, GALNT1, HMGB2, ZNF124, MAD2L1, DPYD, CYBA, ABCD3, TM9SF3, NDP, COMMD8, GSTO1, ACAT2, EVI2A, CDC42EP3, PLEKHF2, ACSL5, ING3, ID4, ALOX5,
ENC1, ZBTB18, DEFA5, CFH, TCEAL1, ADAMDEC1, PYROXD1, TMEM14B, RPA3, NUPR1, LYZ, DEFA6, GSAP, NPM3, TMEM14A, POLE2, TXNIP, FBXO3, GRIA2, NME4, CALML4, ITGB3BP, CCR2, NQO1, NSL1,
SDHAF3, SUB1, TMEM106B, TNNT1, DEPTOR, MRPL48, EFHC2, VDAC3, TMT1A, SRD5A1, CST3, HS2ST1, FABP6, SRGN, CPA3, FGFR3, MDFIC, SLC37A4, PDGFRA, MRPL12, ZCCHC10, NME5, CENPX, PPP2R3C, REG3A,
PPA2, SCN3A, PTK2, CNOT4, AZF1, CLCA1, OIP5, SAR1B, LST1, ABCG2, HMGN4, PIR, MYB, RXRA, CRYM, CDH17, ZNF226, NIPSNAP2, TAF5, TMEM106C, LGALS3, NEK2, ATP5MC1, AGA, SLC26A2,
AKR7A2, TENM1, MCTP1, CHEK2, PPP1R3C, SUV39H1, COA3, SSBP2, EFR3A, ELOVL6, SLC14A1, APOBEC3G, CHN2, CSGALNACT1, ANKRD49, ATP10B, HEPH, CD48, RARRES1, ATP2B1, CETN2, INSIG1, RNASE2, OLFM1, KAT2B,
SLC15A2, TIPRL, THAP1, NEIL3, AOC1, PAQR3, LEPR, LRRC17, TMEM168, TFF3, HMGB3, THAP12, TMEM38B, IRF2, MGAT2, CEP55, AZI2, PRUNE2, SLC25A17, NUSAP1, CSRP3, EPHB2, GOLPH3L, ATP8B4, C1orf174,
FBXO5, ANO3, TK1, NDUFA5, GAP43, RPRD1A, FASTKD3, AIMP1, VTCN1, MYBL1, KRCC1, DDHD2, EPHX2, KIF11, TXNDC9, GNG4, DBF4, PTK2B, LSM2, NOX1, MKKS, DLGAP5, AP5M1, CCNB2, NUDT4,
LTF, PHTF2, DOK5, MFAP3L, ANG, SEC23A, LBR, ACTR3B, GNAO1, ALDH1A1, ARB2A, GPX2, CENPU, MED7, EIF4E, TOB1, RAD54B, DNAJB14, CASP1, DPM3, PLN, COXFA4, HGSNAT, HNMT, LGALS13,
GINS2, PLPBP, HMGCS2, COA1, ADAM9, COX16, CD1E, PTPRD, SCAND1, NECTIN3, CPS1, ATF1, SPC25, CEMIP, HMGN5, OGFOD3, TMEM165, NAV3, DUOX2, CAPZA2, AMD1, ZNF518A, GLUD1, VRK1
